Silenced gene: SFRP5
Species: Homo sapiens
Database: CM4AI KOLF21J CRISPRi Gene Perturbation Atlas, Harmonizome

Up-regulated genes (194):
TRPV3, AVIL, FAM240C, ARHGAP12, PRR4, SKOR1, TDRD10, APOA5, MRLN, CCL25, GJD2, PLA2G4B, URAD, MYH13, TMEM275, FOXE3, TEX13C, PAEP, TEX35, HBA1, CLDN15, GPR27, CDH10, TAS2R4, OPN5,
MEP1A, MRFAP1, PRRC2B, PIWIL1, PIP4K2A, LCN12, ARSF, TREML1, SYTL4, ADAMTSL5, SLC34A2, FIBIN, SLC4A4, UBA7, ULBP1, FFAR4, IFNK, SYNGR4, ABCA10, FAM3D, CERS6, A3GALT2, CASZ1, TMIGD2, PDK4,
EFCAB9, ADGRF1, PTP4A1, ZNF257, AQP1, ADAM7, SMIM10L1, CHRM1, KCNMB1, DRICH1, C20orf202, C1QTNF2, PRSS54, SFTA2, ATOH7, OR10H1, TBX10, TGM2, ZBTB7A, DHRS7C, SEC61A1, FABP9, ITGB2, TNFRSF18, ZC3H12D,
SLC2A2, OR52H1, C6, RASAL3, KLK11, WNT4, CABYR, LURAP1, SLC23A3, CABCOCO1, SLITRK6, KLHL24, KCNA1, CLDN5, GREM1, H1-8, DOC2B, PCDHGC5, SIGLECL1, SCG2, HCRTR1, TEX101, CD27, UROD, HCST,
IL2RG, CCDC87, ACE2, GOLGA8K, APLNR, FADS6, DOCK1, WFDC11, ZAP70, CEACAM21, APOBEC3H, CBY2, TSLIG3A, GOLGA8R, SCAMP4, RNASE11, ANGPTL5, SLITRK1, NUAK1, LGALS7B, GYPB, ATF4, NWD1, PRR35, GAL3ST3,
TSNAXIP1, PCDHB1, ERAP2, PHF24, CCL5, TEX13B, CIMAP1D, MTTP, KCNJ1, TAF9B, GFI1B, OLFM2, PCSK1N, STING1, TCAF2, IPO13, H2BW2, PRRX1, PCDHGB3, MMP20, SPRN, ERI3, CALHM3, C8orf89, MUC16,
BNIP3, WFDC9, SUSD2, SLC36A3, CCR8, BLOC1S1, MCM10, THEMIS, CCR7, ZBED6, HMX3, MCRS1, VAX2, NPIPB15, PSMD9, MRC1, SAMD9, OCM, POTEF, LTA, KHDC1L, CD48, DSC1, RPL10L, NEUROG2,
SNAPIN, TMEM70, COX6A2, RSPO1, MS4A4A, RARRES2, GAB4, HMGCLL1, NUP58, SHISA8, SP140, MSMP, SYNE3, KCNF1, SLCO1A2, RUNDC3B, SLC12A3, THBD, UPK1A
